Gene set: Tazarotene2
Species: Homo sapiens
Database: Enrichr library Proteomics Drug Atlas 2023
Set type: proteins whose abundance changes after treatment with a compound
Resource: https://www.nature.com/articles/s41587-022-01539-0

Up-regulated or higher (148):
ABHD2 ABTB2 ACY1 ADCK1 ADIPOR1 ADK AHI1 AMACR AMOTL2 ANGPTL4 ANKRD10 ANKRD13B ARHGEF10L ARHGEF3 ARMC7 B2M BAHCC1 BANF1 BCAS2 BCL2L12 CCDC158 CCDC91 CCN2 CCNF CCT6B
CDC42SE2 CELSR1 CLTA CPE CPNE8 CREG1 CXXC5 CYP24A1 DBT DCTPP1 DERPC DHRS3 DIABLO DMWD DNPH1 ELF3 EPB41L1 ERI1 ETAA1 FHIT FOXC1 FXN GALNT18 GATC GDF15
GON7 GPRC5A GRB7 GRHL1 HAS3 HAUS1 HBB HEMK2 HGH1 HINT2 HIPK1 HMGCR HYKK ID1 IFI35 IGFBP6 IKBKG INPP5A KLC1 KLHL9 KLK6 LGALS1 LTBP3 LYPLA2 MCFD2
MICAL2 MINDY2 MLF1 MTERF2 MYH15 MYL6 NFKBIE NR1D2 NRIP1 NUCB1 NUP62 PEX19 PMF1 POLR2I POLR2J PPP3R1 PRIMPOL PRMT6 PRSS8 PTPRA PTPRD PTPRJ PWWP2B RAC3 RCHY1
RELT RFFL RNASEH2C ROR1 RPE RPL31 RPLP1 RPLP2 S100A14 SBNO2 SEMA3B SEMA4F SEZ6L2 SH3BP5 SHROOM1 SLC25A33 SLC27A3 SLC9A7 SMAD3 SP4 SP6 SPC24 SRI SRPX STMN3
TIAM1 TIMM9 TIMP1 TMCO4 TNFRSF12A TNFRSF1A TRIAP1 TTC27 UBE2L6 UBQLN1 UBQLN2 UPP1 USP43 UST VGF VMA21 VSIR ZMYND19 ZNF16 ZNF503 ZNF564 ZNF57 ZNF580

Down-regulated or lower (146):
ABHD4, ABHD5, ALPK3, ANKRD26, ANXA6, ARG2, ARHGEF17, ARL16, ARSK, ASB13, ATP6V0C, ATP7A, AXL, BOLA1, BPTF, BRMS1, C2CD3, CALU, CARD8, CCDC110, CCDC170, CCND3, CCPG1, CDKN1C, CIC,
CILP2, CNTLN, COQ10B, CORO2A, CRABP2, CYP1A1, DCAF7, DHRS2, DNAAF3, DNAJB9, DUSP14, DUSP7, DYM, EIF5A2, ENC1, EPDR1, EXPH5, FAM117B, FAM8A1, FAT4, FGFBP1, FN1, FZD1, GAS6, GCNT1,
GEMIN7, GGACT, GGT7, GMCL2, GPATCH3, GRAMD1A, GRAMD2B, GXYLT1, HMBOX1, HSPA8, HYLS1, IFT38, IGFBP5, IRF7, ISL2, ITGA7, KDELR1, KDF1, KLHL20, LAMA3, LAMC3, LMNA, LMO7, LRRC45, LRRFIP1,
LSM11, MDM2, METRNL, MICB, MIGA2, MLXIPL, MTFP1, MVK, MYORG, MYZAP, NCKAP5L, NDFIP1, NDRG2, NPAT, NR2F2, NR4A2, PAXIP1, PCGF1, PHF1, PIMREG, PLEKHH3, PLIN2, PRG4, PRKAA2, PRR14,
RITA1, RNASE4, RNF26, ROGDI, SARAF, SBSN, SCAND1, SCD, SET, SGK3, SLC16A6, SNRK, SNRNP35, STARD4, STARD9, TBC1D14, TEP1, TET3, TGFB1, TICRR, TMA7, TMEM184A, TMEM219, TMEM230, TMEM63B,
TMUB2, TNFRSF10D, TOPORS, TSPAN33, TSPAN5, TSPYL2, UBE3B, VIM, WIPI1, YAF2, YBX3, ZC3H10, ZC3H6, ZCCHC24, ZFP36, ZFYVE28, ZKSCAN2, ZNF275, ZNF624, ZSCAN5A, ZSWIM7
